# RHOH

Organism: Homo sapiens
Source: Harmonizome dataset CM4AI KOLF21J CRISPRi Gene Perturbation Atlas
Set type: gene perturbation
Association: gene-gene perturbation associations by differential expression of gene A following perturbation of gene B
Measurement: gene expression by RNA-seq

ras homolog family member H. The protein encoded by this gene is a member of the Ras superfamily of guanosine triphosphate (GTP)-metabolizing enzymes. The encoded protein is expressed in hematopoietic cells, where it functions as a negative regulator of cell growth and survival. This gene may be hypermutated or misexpressed in leukemias and lymphomas. Chromosomal translocations in non-Hodgkin's lymphoma occur between this locus and B-cell CLL/lymphoma 6 (BCL6) on chromosome 3, leading to the production of fusion transcripts. Alternative splicing in the 5' untranslated region results in multiple transcript variants that encode the same protein. [provided by RefSeq, May 2013] (NCBI Entrez Gene Database, 399)

Increased expression (225):
SLC46A2 SLC22A13 FETUB BATF ASB14 MT1HL1 NEU4 RPE65 SSTR5 TNFSF13 KCNJ2 CSTL1 AIFM3 CABP4 MAGEA6 ZEB2 TMEM151A CNTNAP4 TCHH DDN EPB42 UCP1 PBOV1 ARSA TRIM73
MRC1 CHRNB2 ITIH6 HIC1 GAD1 FGF9 RNASE9 ELL3 OR6B1 TAS2R19 CRYGN SHD STRA8 CYP4F12 ADAMTSL5 BAAT ABCG5 GUCY2D RGPD3 ANKK1 KYNU IRX3 FAM167B LOC124909439 GUCY1A1
LOC122539214 ANGPTL8 IRAG2 GIPC3 GPR35 BNC1 ADRB3 DOK7 DEPP1 RTL5 CCDC190 OR56B2 FAM240A C17orf114 GREP1 GLYATL1B CLEC20A PPDPFL PPP1R2C SPACDR ZNF441 LY6H F5 CPNE4 FPR2
FAM153A RAET1E SLC22A14 WEE2 CFHR5 BCAR3 NKAPL DNMT3A KLHL33 CHRD GATA6 ASIC4 PNPLA1 PTH MYOT FAM186A SCN7A SLC9A3 SCRT2 EQTN PLA2G4E AQP6 S100Z CYSLTR1 SLC6A17
POLR3B SERINC4 SPATA4 CLEC4G BAHCC1 NAT2 GPR12 CASS4 TNR C17orf107 PCDHGB4 LRCOL1 CCDC158 CNTF GABRB1 LCNL1 KCNN4 IL1B PCDHAC2 LAMB3 DENND2D EVI2A FCER1G CCDC170 UPK1B
RAD9B NR1D1 CTRB1 DND1 THBD SAMD5 ABCB1 AMH TPPP2 CDH17 NR5A1 LYZ NOBOX TRHR SERPIND1 NEUROD1 LST1 GPBAR1 TMEM86A ASAH2 BPIFC TRPM2 CD80 MSLN PTPN1
PTPN7 ADRA1D PADI1 ANGPTL6 IRX5 MMP10 CHRDL2 POPDC2 PRRX1 FAM25A FOSB TMIGD2 TBC1D28 ALOX15B MC5R CALML6 ZNF285 ARG1 BHMT FCRL5 RBBP4 RAB11FIP5 HECTD2 RPRML CLPX
TRAPPC2L ITCH TPRG1L ASF1B EXPH5 DPEP1 VCP PEBP1 SGIP1 PLCD1 PTPN18 DALRD3 WBP2NL UBAC2 CAPN11 PTGR1 FBH1 CCR10 HAPLN4 LRRTM4 ZNF823 ADNP HEXD FLNA NPTN
PPP4R4 CFAP68 CDS2 GCK SDC2 DOK5 CMTR1 WHR1 RYR2 RALGAPA1 PSMD9 MBOAT7 PDPR REXO4 WDR72 MYL9 VCX NT5E TMEM198 SH3KBP1 GLI1 F2RL1 FN3K MED22 KHDRBS1

Decreased expression (108):
RAG1, EFHB, WFDC8, ENPEP, GET4, AQP4, HGF, GABRA4, MFAP4, SPTBN5, PCDHGB1, BMP2, EPHB3, SGCG, ARMCX6, DHRS2, CLEC4C, E2F2, PCDH20, LDLRAD2, CD247, LYPD1, PRDM7, PGA5, FLT3LG,
CXCL16, FOSL2, BCO1, IL1A, CSMD3, SPEG, ZCCHC18, PGLYRP1, PTPRQ, TOMM22, N4BP3, MAFB, CHORDC1, SMIM24, KCNV2, RBFOX3, ADAMTS4, C1orf167, SNX24, NRXN3, ROBO2, FAM120B, MRPL11, DIPK2A, MSRB1,
SH3BP4, HTR1E, OGG1, AP4M1, PLCXD1, FBXO34, TNFRSF11B, NKD2, ZFP36L1, SCYL2, PPARGC1A, CLSTN1, SCUBE1, EHD2, TTLL3, ZNF536, NTF4, NPIPB6, PEX12, COL28A1, PCDH9, TNC, DLD, LGR6, ADGRD2,
PROK2, SKAP2, UBE2E1, CCNC, C6orf163, SAT1, MAN2A2, LTBR, CUL7, GPSM2, KCNMB4, OPA1, PARP14, RGMB, MAGEE1, API5, POLI, C1orf54, TBC1D8B, COMMD6, SRSF10, ARHGAP45, SLCO3A1, WRAP53, CARD10,
KPTN, POR, SLC25A28, KCNK10, MYEF2, SETD1A, TRMU, ZNF623
